# LJP009 HCC515 24H-mitoxantrone-10

Organism: Homo sapiens
Source: Enrichr library LINCS L1000 Chem Pert
Set type: genes differentially expressed after treatment with a drug or compound
Resource: https://clue.io/

Up-regulated or higher (52):
ADIRF, ANXA5, ASPN, ATP9A, CARMIL1, CCDC92, CD36, CDC42EP3, CDH1, CHI3L1, CIRBP, CLGN, COL11A1, COMP, CTSO, CXCL10, CYP4B1, EGFL6, EPHX1, FGL2, GAS6, GREM1, GRIA2, HLA-DPA1, HLA-DQA1,
HLA-DQB1, ITGBL1, MAF, MDK, MEIS1, MID1, MPPED2, NAP1L3, PAX2, PER3, PERP, PODXL, POSTN, PRKCI, PTGS1, RGS5, S100A10, SOCS2, SPON1, SPON2, STC1, STC2, SUN1, TAPBPL, TIAM1,
TIMM17B, ZFPM2

Down-regulated or lower (75):
PMP2, SERPINA3, SUV39H1, IDI1, PCNA, TSPAN13, MT2A, KHDC4, MT1X, F3, MT1H, TGFBR3, NUSAP1, GPRC5A, MT1M, RASSF2, SOD2, PLK1, SH3BGRL, LTF, MKNK2, MATN2, CEACAM6, SPIB, HHEX,
TOP2A, IGHM, MT1G, CALR, PHLDA1, CXCL2, JCHAIN, NIBAN1, C3, SNX5, NFIB, TCIM, NBPF10, TSPAN1, TXNDC9, DNAJB1, CXCL8, UAP1, MYBPC1, MCL1, HOPX, EIF5, TFF3, NEAT1, RGS2,
HES1, SLC27A2, ITPRID2, MT1HL1, CCL20, DBI, NUP62, YKT6, FOXG1, CD24, BHLHE40, DDIT4, MYC, KIF14, DUSP6, HSPA6, EIF4G1, CXCL14, MT1E, MT1F, PSD3, NFKBIA, GLUL, PRAME, IER3
